Set: KLF2
Species: Homo sapiens
Database: Harmonizome dataset CM4AI KOLF21J CRISPRi Gene Perturbation Atlas
Description: Kruppel-like factor 2. Kruppel-like factors (KLFs) are a family of broadly expressed zinc finger transcription factors. KLF2 regulates T-cell trafficking by promoting expression of the lipid-binding receptor S1P1 (S1PR1; MIM 601974) and the selectin CD62L (SELL; MIM 153240) (summary by Weinreich et al., 2009 [PubMed 19592277]).[supplied by OMIM, Feb 2011] (NCBI Entrez Gene Database, 10365)
Set type: gene perturbation
Association: gene-gene perturbation associations by differential expression of gene A following perturbation of gene B
Measurement: gene expression by RNA-seq

Increased expression (254):
ELOA2 RSPO3 SLC7A9 WNT16 SYCP1 MESP1 MAGIX CYP4Z1 TDRD6 DAND5 NOTUM BTNL9 MAMLD1 CYS1 KLF4 SIX1 PMP2 IGFL4 ANGPTL5 NIM1K ACRBP ADRA1B HRG IZUMO3 ARHGAP36
OR52A5 ASB17 FFAR4 OSR2 CD1C TSGA13 UGT1A8 NCF1 NDST4 MILR1 TM4SF1 TMEM151A ASB14 RPE65 MUC22 BMP5 LOC124900192 HLA-DPA1 ATG4A HMX3 DSPP OIT3 HIC1 ARSH SPINK13
LRRIQ4 GPR20 MYOM3 TRIM74 FAM221B PRODH C1orf146 CRH CPB1 IFI6 GMNC PODN SPMIP9 SPEM1 KRT81 MLN TAF9B APOBEC3H C1QTNF9B TMPRSS4 TSPAN1 VSIG8 ABCA9 ACER1 ST6GALNAC2
PRR20G PRRT1B LOC124902436 CD8B2 IQCN GARIN6 SPACDR RACK1 MISP3 EIF2S3B LTA PRG4 CCR9 TAS2R5 PDILT GJA9 STKLD1 LRRD1 ZNF503 OR5H2 MS4A4E OR52H1 FBXL8 EFHB LIPJ
SLC12A1 LSP1 FAM186A TLR4 FCER2 CCDC17 GGT5 PRB4 MTNR1B ACTL10 SPAM1 CD33 OR2V2 PCDHGA3 FCN3 P2RY13 EDN3 TIPE2 CYP24A1 CFAP47 PRSS55 PRSS57 ZFP69 ITGB7 RUFY4
ANKRD55 DRD2 TTC9B TAF7L EFCAB3 DKK4 CAMK2A CST1 CEBPA PRM1 ADAM7 ERICH4 HAMP HPX PCDHGB2 KRT15 C11orf91 NUTM2A FCAR SIGLEC5 SERPINB2 ADORA3 SYTL4 NKPD1 GOLGA8K
KCNK15 SYNRG TGM6 VMO1 LMX1A DUOXA1 GALNTL5 CFI SP100 GHRH SLITRK6 CDH17 PENK LHX5 CFAP126 NMBR PHGR1 VPREB3 WFDC10A NXF2 TLCD5 PGBD4 ENTPD2 PROX1 NOAZFP
RLIG1 PDCD6 GULP1 APLP2 MACIR ZFP69B SESTD1 RAC2 SV2B SMIM36 CHMP5 DENND5A SPATA12 RASL12 FBXL18 ZNF471 HSF5 EIF4EBP1 ANAPC10 ATP10A TRIM47 PDCD5 CCKBR COLEC10 PABPC1L2B
ROM1 KLF5 DDX3X DKC1 ENTPD1 MUC4 CACNA1E TMX1 GAB3 POLR2J2 FAM53A ABHD12B VWC2L CXorf58 PPARA CDAN1 SPICE1 TMEM114 PTPRA IGHMBP2 EFNA3 HNRNPH1 TEN1 KCNH5 SUOX
HCFC1R1 RNF187 DENND2C CZIB SFT2D2 RPS6KB2 UBE2E3 ZNF433 LAMB1 WASF3 EMX1 ZNF69 GID4 HSP90AB1 MDFI CHCHD10 ZNF185 ARIH1 PAPOLA FLNA NMNAT1 MACF1 CATSPERD SH3BGRL2 C11orf42
CARD11 CLU TAP2 YKT6

Decreased expression (109):
- TMEM67 (transmembrane protein 67)
- MMAA (metabolism of cobalamin associated A)
- SLC26A3 (solute carrier family 26 member 3)
- NSUN7 (NOP2/Sun RNA methyltransferase family member 7)
- XIRP2 (xin actin binding repeat containing 2)
- TBX6 (T-box transcription factor 6)
- ZFP90 (ZFP90 zinc finger protein)
- ZNF773 (zinc finger protein 773)
- AKAP5 (A-kinase anchoring protein 5)
- RILP (Rab interacting lysosomal protein)
- UBL5 (ubiquitin like 5)
- SLC15A5 (solute carrier family 15 member 5)
- RTBDN (retbindin)
- RAI2 (retinoic acid induced 2)
- EFCAB9 (EF-hand calcium binding domain 9)
- DPPA3 (developmental pluripotency associated 3)
- IER5L (immediate early response 5 like)
- TMEM121 (transmembrane protein 121)
- CFAP221 (cilia and flagella associated protein 221)
- AIPL1 (AIP like 1 HSP90 co-chaperone)
- FRMPD1 (FERM and PDZ domain containing 1)
- SERTM1 (serine rich and transmembrane domain containing 1)
- CFAP53 (cilia and flagella associated protein 53)
- HBA2 (hemoglobin subunit alpha 2)
- GOLGA6B (golgin A6 family member B)
- MS4A13 (membrane spanning 4-domains A13)
- CPHXL2 (cytoplasmic polyadenylated homeobox like 2)
- MARCHF5 (membrane associated ring-CH-type finger 5)
- TSPAN16 (tetraspanin 16)
- NLRP2 (NLR family pyrin domain containing 2)
- IDI2 (isopentenyl-diphosphate delta isomerase 2)
- CRYBA1 (crystallin beta A1)
- MAP3K4-AS1 (MAP3K4 antisense RNA 1)
- CCDC121 (coiled-coil domain containing 121)
- NPNT (nephronectin)
- ACOT1 (acyl-CoA thioesterase 1)
- CHD8 (chromodomain helicase DNA binding protein 8)
- SULT1C4 (sulfotransferase family 1C member 4)
- RABGGTA (Rab geranylgeranyltransferase subunit alpha)
- CHEK2 (checkpoint kinase 2)
- TRIL (TLR4 interactor with leucine rich repeats)
- EVI2B (ecotropic viral integration site 2B)
- CERS1 (ceramide synthase 1)
- ATAD3C (ATPase family AAA domain containing 3C)
- ARMC10 (armadillo repeat containing 10)
- QRSL1 (glutaminyl-tRNA amidotransferase subunit QRSL1)
- CAPZB (capping actin protein of muscle Z-line subunit beta)
- CWF19L2 (CWF19 like cell cycle control factor 2)
- MRE11 (MRE11 double strand break repair nuclease)
- KANSL1L (KAT8 regulatory NSL complex subunit 1 like)
- DRG1 (developmentally regulated GTP binding protein 1)
- RB1 (RB transcriptional corepressor 1)
- NAB1 (NGFI-A binding protein 1)
- VMAC (vimentin type intermediate filament associated coiled-coil protein)
- TEKT3 (tektin 3)
- BMPR2 (bone morphogenetic protein receptor type 2)
- SECISBP2 (SECIS binding protein 2)
- FAM110D (family with sequence similarity 110 member D)
- KCNE3 (potassium voltage-gated channel subfamily E regulatory subunit 3)
- MIIP (migration and invasion inhibitory protein)
- CACNB3 (calcium voltage-gated channel auxiliary subunit beta 3)
- EIF3L (eukaryotic translation initiation factor 3 subunit L)
- LMF1 (lipase maturation factor 1)
- OSBPL10 (oxysterol binding protein like 10)
- RHBDL1 (rhomboid like 1)
- LRRC38 (leucine rich repeat containing 38)
- MINAR1 (membrane integral NOTCH2 associated receptor 1)
- TJAP1 (tight junction associated protein 1)
- L3MBTL2 (L3MBTL histone methyl-lysine binding protein 2)
- CPOX (coproporphyrinogen oxidase)
- PXMP4 (peroxisomal membrane protein 4)
- SIAE (sialic acid acetylesterase)
- ZNF227 (zinc finger protein 227)
- PDZD7 (PDZ domain containing 7)
- ELOVL4 (ELOVL fatty acid elongase 4)
- FAM194C (family with sequence similarity 194 member C)
- TRIM68 (tripartite motif containing 68)
- TRAPPC2 (trafficking protein particle complex subunit 2)
- TRAPPC12 (trafficking protein particle complex subunit 12)
- CPLX2 (complexin 2)
- CHKB (choline kinase beta)
- PTPRD (protein tyrosine phosphatase receptor type D)
- NUDT11 (nudix hydrolase 11)
- FOXM1 (forkhead box M1)
- MED25 (mediator complex subunit 25)
- POM121 (POM121 transmembrane nucleoporin)
- NFAT5 (nuclear factor of activated T cells 5)
- ATG13 (autophagy related 13)
- FBXO11 (F-box protein 11)
- C10orf95 (chromosome 10 open reading frame 95)
- THYN1 (thymocyte nuclear protein 1)
- PCDHA11 (protocadherin alpha 11)
- ATP10B (ATPase phospholipid transporting 10B (putative))
- PPP1R3E (protein phosphatase 1 regulatory subunit 3E)
- TMEM63C (transmembrane protein 63C)
- LIN28B (lin-28 RNA binding posttranscriptional regulator B)
- ARL2 (ARF like GTPase 2)
- WDR5 (WD repeat domain 5)
- ZNF3 (zinc finger protein 3)
- ARHGAP21 (Rho GTPase activating protein 21)
- CARMIL1 (capping protein regulator and myosin 1 linker 1)
- ALG3 (ALG3 alpha-1,3- mannosyltransferase)
- GRM3 (glutamate metabotropic receptor 3)
- NPTXR (neuronal pentraxin receptor)
- WDR43 (WD repeat domain 43)
- LUC7L3 (LUC7 like 3 pre-mRNA splicing factor)
- ATG2A (autophagy related 2A)
- ERBB4 (erb-b2 receptor tyrosine kinase 4)
- NDUFB11 (NADH:ubiquinone oxidoreductase subunit B11)
